Organism: Homo sapiens
Source: Enrichr library LINCS L1000 Chem Pert Consensus Sigs
Set type: genes differentially expressed after treatment with a drug or compound
Resource: https://maayanlab.cloud/sigcom-lincs/#/Download

Up-regulated or higher (244):
ACTC1, ADAMDEC1, ADORA2B, AKR1B1, AKR1B10, AKR1C1, AKR1C2, AKR1C3, ALDH1A1, ALDH3A1, ALDH3A2, ALOX5, ALOX5AP, AOPEP, ARPP19, ASS1, ATP1B3, ATP5F1C, ATP5PF, BACH2, BAG2, BASP1, BLVRB, BTG3, CA12,
CAPZA2, CBX1, CCDC28B, CCDC86, CCNA2, CCNE1, CCR7, CDC25B, CDK2AP1, CFD, CHEK1, CHI3L1, CHP1, CHST2, CKB, CLCA4, CNN3, COL1A2, COL4A5, COL5A2, COL6A3, COLEC12, COPS7A, COTL1, CP,
CRIM1, CRYAB, CSTA, CUL1, CX3CR1, CXADR, CXCL10, CYP4B1, DERL1, DES, DLD, DOCK4, DSC3, E2F2, EFNB3, EGF, EGFL6, EIF3K, ELP1, ELP5, EML3, EMX2, ENPP2, EPB41L3, EPN2,
ETF1, EXOC5, FABP5, FCER1A, FCGBP, FGFBP1, FGG, FOXG1, FTH1, FUT8, FZD2, GABRE, GALC, GALNT14, GDI2, GJA1, GSR, GSTA4, GTF2A2, HACD1, HDDC2, HIC2, HK1, HK2, HOXA10,
HSPA2, HSPA8, HSPB3, HSPB7, IKBKE, IKZF1, ILF2, IMPA2, IRS2, ITGAE, KAZN, KCNJ2, KIF20A, KIF5B, KLF4, KLHL41, KRT10, KRT13, KRT14, KRT16, KRT5, KRT6A, LAMA4, LAPTM4B, LCN2,
LDHA, LEF1, LGALS2, LGALS8, LOX, LY6D, LYPD3, MAGEA3, MAGEA4, MAGEA6, MAGEB2, MAGED1, MAPK6, MCM10, MEOX2, MID1, MME, MPZL2, MRPL49, MT1M, MTUS1, MUC4, MUC5B, MYRF, NAMPT,
NDRG4, NDUFB5, NFE2L2, NID2, NIPSNAP2, NLRP2, NMT2, NMU, NNAT, NPTX2, NQO1, NREP, NTS, NUDT11, NXN, OSR2, P3H2, PCNA, PCP4, PDSS1, PFKM, PFN2, PHACTR2, PIGR, PITX1,
PLK2, PLPPR1, PLSCR3, PMP22, POLE2, POLR2G, POP4, PPIC, PPP2R5E, PRAME, PRKCA, PRL, PRPF4, PRUNE1, PSG5, PTBP3, RBM3, REG1B, RGCC, RHOA, RSRC1, RTN2, RYR1, S100A2, S100A8,
S100A9, SDC2, SELENOT, SELENOW, SH3GL3, SLC11A2, SLC25A11, SLC2A5, SLN, SMARCD3, SMC2, SOSTDC1, SOX11, SPON1, SPRR1A, SPRR1B, SRC, STARD7, TAX1BP3, TBC1D31, TBL1X, TCF4, TCTA, TFRC, TGFBI,
TIMM9, TMEM14A, TMEM165, TNC, TNFSF10, TNNC1, TNNT1, TOMM22, TP63, TPD52L1, TRIM29, TTN, TWIST1, TYMS, UCHL1, UQCRFS1, VSNL1, WSB2, YBX3

Down-regulated or lower (248):
LMO3, SLC47A1, CXCL12, SCGB2A2, DDIT4, PRKCQ, NGRN, ACAT2, NPY1R, NPIPB3, SLC20A1, MREG, F5, VNN1, ANXA3, OSBPL9, AGR2, BAG6, CNPY3, COMP, GAS1, CTSC, SYNE1, AGT, SLITRK5,
STXBP2, AREG, AVL9, EEF1D, GPM6B, PDGFRL, KLF6, SEC31A, LAMC2, SCYL3, SERPINB1, AKAP1, SFRP4, MSMO1, ORM1, TJP2, CEP57, ANO1, SOBP, DPYSL3, EPCAM, PIPOX, TES, CD99, ITSN2,
EPHX1, TSC22D3, RETREG3, CASP7, ARG1, ATIC, SLC19A2, BCL2A1, ECM1, PXMP2, ENPP1, FASN, RRS1, FABP4, GRB14, JAK1, DCXR, COBL, RETREG2, GGCT, GC, SERPINA3, CARHSP1, ABCB1, GALNT3,
INSIG1, HMGCS2, SQLE, ZNF589, SH3YL1, EIF1AY, IL1B, CPE, NR2F2, SEL1L3, TSPAN8, ZMYND8, BRD2, BST2, G0S2, DAAM1, ABAT, LGALS1, LYN, SLC75A1, MMP9, SCD, RCN1, ETNPPL, OGA,
YIPF3, MYCN, SFTPA2, IL20RA, TNFAIP6, RAP1GAP2, ERG, CDC20, RPS26, CHN2, RSAD2, STUB1, GATM, LAMP5, DIAPH2, SORL1, TOM1L1, RRBP1, CBFB, CXCL2, NPTX1, CFB, ABCA12, CYBA, ZBTB20,
DPP4, P2RX5, KRT8, CUX2, CCNG2, LTF, ICAM2, RABEP2, HTATIP2, EGR3, TNS1, UPF3A, ALDOB, C4BPA, NT5E, CRISPLD2, CYB561, AZGP1, SOX9, HMGCS1, SFRP1, CLU, BICD1, TMT1A, KRT18,
JCHAIN, TACSTD2, SLC30A1, RASSF2, PMEPA1, NOTCH2NLA, RBM34, CTSA, CDKN1A, JUND, GALNT6, CHST15, CMPK1, ANKS1A, COL14A1, SPINK1, RIPK2, IFI6, TATDN2, TPP1, CAST, UGT2B28, VPS13C, SLC6A14, ICAM1,
BTG2, HIVEP2, C6, CD300A, HS3ST2, CNOT4, GAS7, CEACAM1, IARS2, RFNG, EREG, CRIP1, CXCL14, PNN, MAP4K4, MGLL, TAF1D, BBX, DACH1, GADD45B, WDR45, PDE2A, MMP1, ERP29, DNASE1L3,
CEACAM6, PCTP, LDLR, HES1, PPM1H, KLHL21, ALDH5A1, IRF7, BCL2L1, IFI27, OAS3, ALB, BHLHE41, ASPN, MAP7, LONP2, APOA1, ID4, ADIRF, SORBS2, PROM1, PEG3, TM9SF3, HMGN5, SLC5A6,
PTCH1, SETD6, ENOPH1, PRDX2, SERPINA5, CSGALNACT2, FAXDC2, TFPI2, FBP1, TKT, CYP2J2, WASHC4, ACSL5, HERC5, LIPG, RGS16, PRR15L, C7, PHIP, APOA2, RHOB, PAH, IER2

Set: Ioxaglic-Acid
